Gene list: NBTGR
Species: Homo sapiens
Database: Enrichr library Proteomics Drug Atlas 2023
Set type: proteins whose abundance changes after treatment with a compound
Resource: https://www.nature.com/articles/s41587-022-01539-0

Up-regulated or higher (144):
ZNF628, RPL31, USP19, PHACTR2, AHI1, TMEM175, MEX3D, IQCE, CTNND2, NECTIN3, SCLT1, ZBTB4, EHF, KMT5B, VIM, ARHGEF4, FGFR1OP2, FASTK, ZMYM6, SRXN1, PCLO, TRIM7, ENTR1, FAM234A, DEAF1,
SPRED1, TRIM68, MAZ, ZFPM1, SLC45A4, PRKX, IER3IP1, ANKRD10, PIP, ANKRD12, ZNF483, FBXL17, UBXN2B, ENO1, CASP9, JPT1, TNFRSF10D, SLCO4A1, S100A2, SEMG1, TAF1A, ZDHHC23, KIAA0586, ERVMER34-1, FGFBP1,
ACTL8, GPATCH4, TMEM248, TM7SF3, LAMA1, GLMP, ZDHHC9, COL6A3, PCNX3, MAGEA2, CGRRF1, CDS1, ARHGEF35, TYRO3, ZNF791, ETV3, SPOPL, ZNF724, PLEKHO2, PLGRKT, PLEKHH2, SOX7, CCDC14, CCDC150, RBPJL,
CREBZF, ZNF219, PARPBP, SMC1B, CA8, SATB2, TPGS2, ZNRD2, ARHGEF39, RMI2, ZNF669, TRIM44, UBIAD1, DNAAF2, GLRX, ATG10, SYN1, TEN1, ETS2, IFI30, RTN1, MAFK, DRC4, FAM222B, STARD4,
TNS2, SCD5, KLK7, HKDC1, CYBRD1, ZNF3, DESI2, DCLRE1B, DEPDC7, USPL1, ZGRF1, FSD1L, NR1D2, PWWP2B, ABCA7, ZNF354B, VASN, SPHK2, CBARP, MUC16, PEF1, REST, SELENOW, RRAS, HINT2,
PJA2, XIRP1, TMEM102, SHC4, SMTN, CIPC, POMT1, SOCS2, TMEM64, INPP5J, TADA2A, CRY2, SLF2, ZNF160, ZNF175, MADD, ARID5B, SUCLG2, MTHFD2L

Down-regulated or lower (147):
NEB, PGRMC2, VCPKMT, CD58, DDA1, F13A1, COX19, TBC1D12, N4BP2L2, H1-2, CCP110, PGGHG, FTH1, B4GALNT1, CYP2U1, SEC24D, NEIL3, KLHL9, KMT2B, MGLL, ALDOA, EYS, LAMA3, TMEM179B, UPP1,
HGFAC, DDIT4, CHST15, BTBD3, MR1, KIF3C, PNPO, WTIP, IKBKG, TMBIM6, LSM11, GJC1, MBNL2, MYH13, SELENOK, FAM185A, DHRS2, ACTBL2, ITPRIPL2, ELFN1, VPS26A, FLNB, P2RX4, TNFAIP1, BAG3,
BCL3, GIN1, RFNG, TRIM9, TNFSF9, YPEL5, UQCRB, JARID2, GRAMD4, COQ4, REV3L, OPTN, KCNAB2, SIRT3, SLC25A52, ERMARD, CDC14A, ZNF440, BCORL1, ZNF548, BTN2A1, DUSP22, MLH3, NECTIN2, DTD2,
ZNF239, METAP2, KRT8, RBCK1, CTSL, LSM6, ELOVL6, FUBP1, CYBA, CCDC158, NIPA1, SLC67A1, MYH7B, ZNF205, ACTB, KDELR2, KIAA1210, CBX7, YAE1, PDGFRL, MECR, IL13RA1, DHRS3, RNF126, RAB26,
TMCC1, UBE2F, GXYLT1, S100A3, RPS29, CHRD, ALG10B, FAM241A, ZNF224, EVL, FBLIM1, KLF4, AGPAT4, CYP1A1, MYZAP, ALAS1, PIWIL2, MRNIP, RGL3, DISP1, PPP1R2B, ITGB1, JUN, H1-0, GEMIN6,
REPS2, PRG4, FN1, COX6C, CYP4F11, SLC2A13, FKBP1A, LRATD2, TMEM222, CEP68, PLXNB1, TLL2, EPC1, KLHL29, ZNF37A, MEF2A, TBC1D20, SEMA4G, MSRB2, CLSTN3, CERS2, DNLZ
